# Bithionol-59 mg/kg in Corn Oil-Rat-Liver-0.25d

Organism: Rattus norvegicus
Source: Enrichr library DrugMatrix
Set type: genes differentially expressed in rat or human cells and tissues after a compound
Resource: https://ntp.niehs.nih.gov/drugmatrix/

Up-regulated or higher (329):
A2m, Acadm, Acadvl, Acbd6, Acox1, Adh4, Adora1, Ahcy, Aif1, Akr1c14, Akr1c3, Akr7a3, Alad, Alas1, Aldh3a2, Amacr, Anapc2, Aox1, Apoa1, Apoe, Apoo, Arg1, Arhgap21, Ascc2, Asgr1,
Aspg, Tat, Atp5f1a, Atp5f1c, Atp5mc1, Atp5mc2, Atp5mc3, Atp5po, Baat, Babam2, Bet1, Bkgd, Bola1, Bri3, Btf3, Bzw1, C1galt1c1, C4bpb, C5l1, C9, Cbr4, Ccdc126, Cd302, Cdo1, Ces1c,
Ces1e, CES5, Cfap20, Chtopl1, Ciao2a, Cisd1, Clk4, Cmbl, Col18a1, Commd6, Comt, Copb2, Cope, Cox14, Cox5a, Cox7b, Cpt1a, Cpt2, Csad, Csde1, Cstb, Ctsl, Cyp17a1, Cyp1a2, Cyp2e1,
Cyp2j3, Cyp3a18, Cyp3a23-3a1, Cyp7a1, Degs1, Dhrs1, Dnaja2, Dnajb9, Dpys, Dus1l, Eci3, Eef1b2, Ehhadh, Eif2s1, Eif2s2, Eif4a1, Emc3, Enpp2, Ephx2, Eps8l2, Erlin1, Esd, F5, Fahd2a, Fastkd2,
Fbp1, Fcgrt, Fcna, Fgb, Fh, Fkbp11, Fmo3, Fmo5, Ftcd, Gabarap, Gc, Gch1, Gchfr, Gk, Gls2, Glul, Glyatl2, Gnmt, Gnpnat1, Grpel1, Grpr, Gspt1, Gsta2, Gsta3, Gstt3,
Gys2, Hacl1, Hadh, Hmgcr, Hnrnpf, Hpn, Hprt1, Hsd17b10, Hsd17b2, Hsd17b6, Hsd3b7, Hspa8, Hspb8, Ibsp, Ifngr1, Igfbp2, Ikzf5, Immt, Inmt, Itih4, Itpa, Ivns1abp, Kdelr2, Kgd4, Khk,
Klf15, Klkb1, Lage3, Lamp1, Lamtor4, Ldha, LOC679725, Lrpap1, Lrpprc, Lrrc42, Luc7l2, Manf, Mat1a, Mcee, Mcrip2, Mdh2, Mfsd2a, Mgst1, Mlycd, Mpc1, Mrpl16, Mrpl18, Mrpl28, Mrpl32, Mrpl41,
Mrpl53, Mrpl9, Mrps23, Mrps30, Mrps33, Mrps7, Msantd5, Msrb1, Mst1, Mtarc2, Mtss1, Naxd, Ndufb8, Ndufs2, Ndufv2, Nedd8, Nifk, Nit2, Nlgn2, Nptxr, Nr0b2, Nr1i2, Nubp1, Nupr1, Orm1,
Paxx, Pbld1, Pcca, Pccb, Pdcd6ip, Pfdn1, Pfdn5, Pfkfb1, Pgam1, Pgcka1, Plec, Plekhf1, Pnpla2, Pnpt1, Pold4, Polg2, Ppa1, Ppif, Ppp1ca, Prdx1, Prdx2, Prodh1, Prodh2, Psma5, Psma6,
Psmb7, Psmd13, Psmd4, Pxmp4, Rack1, Ran, Rarres2, Rbbp7, Rbis, Rbp1, Rcl1, Retreg1, Retsat, Rida, Rpl12, Rpl32, Rpl35a, Rpl39, Rps10, Rps17, Rps19, Rps20, Rps3a, Rps6, Sar1b,
Scoc, Sdf2l1, Sds, Selenbp1, Selenof, Selenoh, Selenop, Selenow, Sephs2, Serp1, Serpina10, Serpina3m, Serpina3n, Sert1, Slc10a1, Slc22a7, Slc25a33, Slc2a2, Slc37a4, Slc38a3, Slc4a4, Slc6a12, Snrnp25, Sparcl1, Spcs3,
Spp2, Sqor, Stap2, Stip1, Stmp1, Stt3b, Sult1a1, SULT1C1, Sult1e1, Sult2a1, Tacr1, Tardbp, Tars1, Tbca, Tfam, Tgoln2, Thada, Timm10, Timm8a1, Tmed2, Tmed7, Tmem14c, Tmem205, Tmem208, Tmem218,
Tmem223, Tmem256, Tmt1a, Tnfaip1, Tpt1, Trap1, Trappc6a, Tsku, Tuba1b, Txndc12, Ubl3, Ugp2, UGT1A6, Ugt2b15, Unc5a, Uqcrc2, Uqcrh, Urah, Urod, Uso1, Usp2, Usp3, Uxt, Vps29, Vrk3,
Washc3, Yipf5, Zfand6, Zfp354a

Down-regulated or lower (271):
Aadat, Abcb11, Abcc6, Acaa1b, Acaa2, Acadl, Acly, Acox2, Acp2, Acsl1, Acyp1, Adi1, Adipor2, Adra2b, Adss2, Adtrp, Agxt2, Ak3, Akr1a1, Akr1d1, Alas2, Alb, Aldh6a1, Amfr, Anapc5,
Anp32a, Apoa2, Apoa5, Apoc1, Arhgef19, Asic3, Atp5pb, Avpr1a, Azgp1, Banf1, Bcap31, Bmp1, Bsg, C13h1orf115, C1h11orf98, C1qb, C3, Ca3, Calm3, Cavin3, Ccdc47, Ccl6, Cd74, Cdc42, Cdv3l1,
Churc1, Cideb, Clp1, Clpx, Clu, Cmtr1, Cops9, Cp, Cpb2, Cpn1, Crot, Csrp1, Ctdsp1, Cxcl12, Cxxc5, Cyb5a, Cycs, Cyp2a2, Cyp2c11, Cyp2c22, Cyp2c6, Cyp2f4, Cyp51, Dab2ip, Ddc,
Dennd5a, Depp1, Dgat2, Dhtkd1, Dlc1, Dnase1l3, Dpp4, Dram2, Eef2, Ei24, Etf1, Etfb, Ethe1, F10, Fabp1, Fabp7, Fads1, Fasn, Fbxo9, Fcf1, Fetub, G0s2, G6pc1, Gamt, Gck,
Gckr, Gdi2, Glod5, Guk1, H1f0, Haao, Hadhb, Hao2, Hhex, Hmga2, Hmgcs1, Hmgn1, Hnrnpk, Hp, Hrg, HSD3B, Hspb3, Id3, Inhbe, Insig2, Ip6k1, Isca2, Kank1, Kctd6, Kynu,
Lamp2, Lcat, Ldhal1, Ldhd, Lgals8, Lhpp, Lipc, LOC120101643, Macrod1, Macroh2a1, Mag, Map2k5, Map4k3, Mfn2, Mgat4b, Micos10, Mif, Mrfap1, Mrps12, Msmo1, Mxd4, Ndfip1, Ndufa10l1, Ndufaf3, Ndufb10,
Ndufs7, Ninj1, Nit1, Nme2, Nme3, Nomo1, Npm1, Nr1h3, Nr1h4, Nrep, Nsdhl, Nt5e, Nudt16l1, Nudt7, Osgin1, P4hb, Pabir1, Pacc1, Pah, Pck1, Pdia3, Pdia4, Pecr, Peli1, Pemt,
Perp, Pex13, Pgk1, Pgrmc1, Pgrmc2, Pkdcc, Plbd1, Plbd2, Plg, Pmvk, Pnrc1, Ppp1r3c, Prelid1, Proc, Prph, Psma1, Psma4, Psmc4, Psme1, Psme2, Psmg1, Puf60, Pxmp2, Rab29, Rab6a,
Raly, Rcbtb2, Reln, RGD1561181, Rnase4, Rnf10, Rpl10, Rpl23, Rpl6, Rps11, RT1-Da, Scp2, Sdf4, Sdhb, Sec11a, Sec63, Sephs1, Serpina3c, Serpind1, Serping1, Shfl, Sigmar1, Slc16a1, Slc22a1, Slc22a18,
Slc25a30, Slc27a2, Slc38a2, Slpi, Smco4, Smim14, Smpd1, Snx3, Sod2, Sparc, Srd5a1, Srsf5, Ssna1, Stac3, Stard10, Stmn1, Sumo3, Tcea3, Tent2, Thap3, Tm9sf1, Tmbim6, Tmem176a, Tollip, Tram1,
Trim27, Trim28, Tsc22d1, Tsen34, Tst, Tubb4b, Txnip, Ube2b, Ube2f, Ubqln1, Upb1, Vdac3, Vkorc1, Vps51, Vtn, Wbp1l, Wbp2, Wfdc2, Xylb, Zfp36l1, Znrf1
